# Differentially Expressed Soluble Proteins In Cerebral Cortex Of 5 Wk R6/2 Mice PXD004973

Organism: Homo sapiens
Source: Enrichr library HDSigDB Human 2021
Set type: gene signatures collected for Huntington's disease research
Resource: https://www.hdinhd.org/

Genes (22):
GINS1, IFITM1, EED, SERPINA3, GABPB2, CAV2, THRAP3, ACSL6, FHIP1B, KMT2B, SOCS6, IFITM3, SENP2, NCOR2, COCH, SPA17, KIN, LTO1, IFITM2, PSEN1, TOR3A, EEF1D
